Gene set: 7,3,4-THIF
Species: Homo sapiens
Database: Enrichr library Proteomics Drug Atlas 2023
Set type: proteins whose abundance changes after treatment with a compound
Resource: https://www.nature.com/articles/s41587-022-01539-0

Up-regulated or higher (143):
COL18A1 CPN1 RCE1 STMN2 NABP2 SLC38A9 SUV39H2 NOS3 HOMER1 ANO8 CALU SLC7A11 CBR1 MED19 FN1 UBE2W GCLC POLR2K HMGXB3 MYADM RNASET2 TMEM39A PXMP2 TPM4 KLHL15
ALG1 TXNRD1 SLC25A39 UBXN8 TMEM242 GCLM LGALS1 EEF1A1 AP1S2 PSRC1 ADIRF TTLL4 SLC6A9 ALDOC TACSTD2 CYP4F11 ZBTB6 CTSV LIPA RWDD2A CKS2 DEGS1 CCNQ ZKSCAN2 CKS1B
TRIP12 SIGMAR1 CFAP410 TNKS2 SLCO4A1 UHMK1 SF3B5 JPT1 KAT14 ZBTB24 MSX1 TEC KGD4 NFE2L2 PUSL1 GTSF1 RPP21 ANTKMT RNF41 ZBTB48 IQSEC2 HMOX1 MED7 RPS27A MVB12A
IREB2 NQO1 RNF6 NPM3 ARID3A TAF10 TPM3 BHLHA15 TOMM5 ZBTB45 UNC93B1 PLD6 SOD1 HTRA2 SH3TC2 FKBP1A TMUB2 MYZAP PYGO2 ABITRAM HIVEP1 TPM2 CD58 GOLT1B RAD51
ACTBL2 MCEE JUN SGMS1 MICB VMA12 ATXN2 FBRSL1 IFRD1 FAN1 SQSTM1 UROS PACC1 RBM4B HINT1 LRP10 GPC1 SRXN1 MSMO1 SCD IRF2 PTP4A2 CHST14 SEC24D ABCB6
LSM3 TAX1BP3 GLA EMB MID1IP1 BAG3 RELL1 MBP SUPT3H MICA SULT1A1 CSGALNACT2 FCF1 TRMO NAV3 JAGN1 NECTIN1 MED18

Down-regulated or lower (147):
ABHD5, ACBD5, ADAM22, AMPD1, AMZ2, AP1S2, APEX2, APOE, ARL6IP6, ARMC5, ARNT, ASIC1, ATP23, AURKAIP1, BBS10, BBS7, BTF3L4, BUD23, C2CD3, CADM4, CAPN6, CCAR2, CCDC32, CCDC71L, CD320,
CDC25C, CDCA7, CECR2, CLCN5, CNKSR1, CNST, CNTRL, COX11, COX6B1, DCP2, DDX11, DDX60, DMD, DPH1, DSTYK, EGR1, EIF2AK3, EIF3C, ENTPD2, FAM3A, FARS2, FBXO45, FTH1, FURIN, GABARAPL2,
GFER, GID8, GPAM, GTF2IRD1, HECW1, HGH1, HSPH1, IMMP2L, KCTD3, KIAA0513, KMT2B, LAMTOR2, LATS1, LNX2, LRP11, LRP6, LRRC20, LSM11, MACO1, MALSU1, MAP1LC3B2, MAP3K1, MAST3, MATR3, MIGA2,
MIIP, MIMS1, MINDY2, MINDY4, MON1A, MT1E, MT2A, MYT1, NDFIP1, NEMP1, NFKBIE, NOTCH3, NRIP1, NTN1, OBSL1, OTUB2, P3H4, PARP9, PDE5A, PEF1, PKN1, PLCL2, PLSCR1, PNKD, POFUT4,
PPM1D, PPM1H, PPP2CA, PSMB10, RAB3C, RAD54L, RBL2, RHBDD2, RNF185, SARDH, SCAPER, SELENOH, SELENOK, SELENOS, SLC12A4, SLC25A23, SLC44A2, SMPD2, SMTN, SPIN4, SYDE1, TBC1D14, TDG, TEN1, TFPI,
TMCC3, TMEM192, TMEM41A, TMEM64, TNNI3K, TRIM37, TRPM7, TTYH3, TYSND1, UBE3D, VCF1, VCP, VIM, VWA5B2, ZC3H12A, ZDHHC6, ZFHX4, ZHX2, ZNF629, ZNF706, ZNF711, ZNF740
